Genes Up-Regulated In Neuro2a Htt72Q-ni Vs Htt72Q-i PMID28743452
Homo sapiens, Enrichr library HDSigDB Human 2021

Study: PMID:28743452
Set type: gene signatures collected for Huntington's disease research
Resource: https://www.hdinhd.org/

Genes (581):
ABAT, ABCA1, ABCC3, ABCD1, ABHD2, ABHD8, ABLIM1, ACAP2, ADAM19, ADAMTSL2, ADCY6, ADSS1, AEBP1, AGFG2, AGO2, AK1, ALDH2, ALDH4A1, ANK3, APOL1, APOL2, APOL3, APOL4, ARHGAP11A, ARHGAP18,
ARHGAP19, ARHGAP45, ARL6IP1, ARRDC3, ARVCF, ASF1B, ASH1L, ASPH, ASS1, ATAD2, ATAD5, ATP1A1, ATXN10, AURKB, AXL, B4GALT5, BACE2, BAHCC1, BAMBI, BCAN, BCAP31, BCOR, BGN, BLM, BMPR1A,
BNC2, BOK, BRCA1, BRCA2, BST2, C1QTNF1, C1R, CAMK2A, CAMSAP3, CANX, CAPZA2, CAVIN1, CAVIN2, CAVIN3, CBFA2T3, CBFB, CBX5, CBX6, CCDC169-SOHLH2, CCDC18, CCDC92, CCN4, CCNA2, CCNE2, CCNF,
CD47, CD9, CDC25A, CDC27, CDC45, CDC6, CDCA2, CDCA3, CDCA8, CDH17, CDK1, CDK18, CDON, CENPB, CEP131, CEP250, CEP68, CHAF1A, CHAF1B, CHD2, CHN2, CHRNA3, CHRNA5, CHRNB4, CHST11,
CHSY1, CHTF18, CKAP2L, CLN6, CLSPN, CLVS1, CNR1, COL14A1, COL16A1, COL4A1, CORO2B, CPLX2, CRAT, CREB3L2, CRHR1, CRKL, CSF1, CTDSP2, CTHRC1, CTSO, CUX1, CXXC4, CYP26B1, CYTH3, DAG1,
DBF4, DCBLD2, DCDC2, DDX60, DEPTOR, DGKI, DHFR, DHFR2, DISC1, DISP1, DIXDC1, DKK1, DKK3, DLGAP5, DNMT3A, DOCK10, DPYSL3, DPYSL5, DSTYK, DTL, DTX3L, DYSF, E2F1, E2F7, ECT2,
EFNA5, EIF2AK2, ELFN1, EMID1, EMILIN1, EML1, ENG, ENPP1, ENPP3, EP300, EPHA8, ESCO2, ESPL1, EXOC4, F2R, F2RL2, F5, FAAP20, FAIM2, FAM117A, FAM13C, FAM163A, FAM168A, FAM20B, FAM89A,
FANCA, FANCD2, FBLN1, FBXO5, FGD2, FGF1, FIGN, FIGNL1, FKBP10, FMR1, FNBP1, FOXK2, FOXM1, FOXP1, FRMPD1, FSTL1, FXYD5, FZD4, FZD5, FZD7, GABPB2, GALNT12, GAREM1, GAREM2, GBP4,
GBP7, GCA, GCNT4, GGT5, GINS2, GLO1, GM2A, GOLM2, GPNMB, GPR146, GPR22, GSN, GUCY1B1, H1-0, H2BC10, H2BC11, H2BC21, H2BC4, H2BC5, H2BC6, H2BC7, H2BC8, HASPIN, HAUS1, HDAC9,
HGH1, HIPK1, HLX, HMMR, HSF4, HSPA12A, ICAM2, ID4, IDH2, IGF2BP3, IGFBP4, IGFBP5, IGSF3, IL11RA, INO80D, INPPL1, IQCJ-SCHIP1, IQGAP2, IQSEC1, IRF7, IRS2, ISOC1, ITGA1, ITGA5, ITGA8,
ITGB3, ITGB4, ITM2B, ITPRID2, IVD, JADE2, JPT2, JUP, KCNAB1, KIF11, KIF18B, KIF23, KIF2C, KIF4A, KIF4B, KIFC1, KIRREL1, KLF10, KLF12, KLHDC10, KNSTRN, KREMEN1, KTN1, LAMB2, LARP4,
LGALS3BP, LGALS9, LGALS9B, LGALS9C, LHX2, LIMA1, LIMCH1, LIN54, LINC02210-CRHR1, LIX1, LNPEP, LOXL2, LOXL3, LRATD2, LRR1, LRRC75B, LRRN3, MAB21L2, MAGEA10, MAGEA11, MAGEA3, MAGEA4, MAGEA6, MAGEA8, MAGEA9,
MAGEA9B, MAML2, MARCHF2, MAVS, MBNL1, MCM10, MCM2, MCM4, MCM5, MCM6, MDC1, MECP2, MEST, METRN, MFNG, MGME1, MICAL2, MILR1, MINAR2, MIS12, MIS18A, MIS18BP1, MKI67, MMP11, MOB1B,
MOGAT2, MPDZ, MPST, MSH6, MTAP, MTFR2, MTTP, MX1, MX2, MXD1, MXRA7, MYB, MYBL2, MYLIP, MYO5A, MYOF, MYPOP, NACC2, NARF, NAV1, NBEAL2, NCAPG, NCOA3, NDC80, NECAB1,
NEDD9, NEO1, NET1, NFIB, NFIC, NGFR, NLK, NMRAL1, NPTN, NPY, NR1D1, NR1D2, NRSN1, NRXN3, NSL1, NUAK1, NUSAP1, NXPE3, OAS2, OGDH, OGDHL, OIP5, OLFM1, OLFML3, P4HA3,
PABIR2, PARP14, PARPBP, PAXIP1, PBK, PCDHAC2, PCDHGC3, PCLAF, PCOLCE, PCP4, PCYOX1, PDE4A, PDE4B, PDLIM2, PDLIM5, PDPK1, PDPK2P, PDZD2, PECAM1, PEDS1, PEDS1-UBE2V1, PFAS, PHACTR2, PHC3, PHOX2A,
PIGN, PIP5K1C, PLCE1, PLEKHG5, PLS3, PLTP, PLXNA1, PLXNA4, PLXNC1, PMEL, PML, PNPLA7, POC5, PODXL, POLE, POLR2A, POU6F2, PPAT, PPFIBP2, PPM1L, PPP1R10, PPP1R9B, PRC1, PRDM8, PRICKLE2,
PRKCA, PRKCI, PRR14L, PRRC2A, PRTG, PTGS1, PTK7, PTN, PTPRR, PURB, PWWP3A, RAD18, RAD21, RAD54L, RADIL, RAPGEF5, RAPGEFL1, RARG, RASSF8, RGS3, RHOBTB2, RND2, RPA1, RRAGD, RRM1,
RRM2, RTKN2, RUNX3, S100A11, SAMD5, SAPCD2, SCARB1, SCARB2, SCCPDH, SCHIP1, SCN9A, SCTR, SELENBP1, SERPINA1, SGO1, SGO2, SGSH, SH3PXD2B, SIPA1L2, SKI, SKP2, SLC15A5, SLC25A10, SLC25A51, SLC25A52,
SLC29A1, SLC31A1, SLC36A1, SLC40A1, SLC47A1, SLC47A2, SLC9A1, SLCO2B1, SLCO3A1, SLFN11, SLFN13, SLIT3, SMAD2, SMC2, SMC4, SNRK, SOBP, SOHLH2, SORBS3, SOX8, SPAG5, SPARC, SPC25, SPRY1, SREBF1,
SRGAP3, SSR3, ST3GAL2, ST3GAL4, STARD13, STAT5A, STON1, STON1-GTF2A1L, STRA6, SYNJ1, SYT1, SYT6, TANGO2, TBC1D14, TBCK, TBX2, TBX20, TCF19, TCF4, TEAD1, TEF, TEX2, TGFBR1, THEM6, TINAGL1,
TIPIN, TK1, TLE3, TLE5, TLE6, TLR12P, TMEFF2, TMEM106C, TMEM108, TMEM131L, TMEM176A, TMEM179, TMEM209, TMEM229B, TMEM64, TMOD2, TMTC2, TNIK, TNNT2, TNRC18, TNRC6B, TONSL, TOP2A, TPBGL, TRERF1,
TRIB2, TRIM21, TRIM25, TRPS1, TSC22D1, TSHZ2, UBAP2, UBTF, UHRF1, UNC5A, UNC5C, USF3, VAT1L, VAV2, VEGFC, VKORC1L1, VWF, WDHD1, WDR6, WWC2, XKR7, XPO1, XTBD1, ZBTB2, ZBTB38,
ZCCHC24, ZFP41, ZFPM1, ZNF217, ZNF275, ZWILCH
